Gene set: testosterone rattus norvegicus gpl1355 gse15243 chdir
Species: Rattus norvegicus
Database: Enrichr library Drug Perturbations from GEO 2014
Study: GSE15243
Set type: genes differentially expressed after treatment with a drug or compound
Resource: http://www.ncbi.nlm.nih.gov/geo/

Up-regulated or higher (155):
Myom2, C5, LOC679475, Crtc3, Vstm2b, Khdrbs2, Scgb1b30, Tpm2, Smr3b, S100a8, Cenpw, Tnr, Syne1, Blk, Foxp2, Clba1, Asb5, Setbp1, Mss51, Abol1, Memo1, Klk1c8, Bod1l1, Ldb3, Lsm7,
Gpr61, Hmgxb4, Tnfsf11, Ank1, Eps8l2, Sh3gl1, Polr1g, Pdx1, Cfap100, Gpatch4, Igha, Dab1, 9030612E09Rikl, Clps, Pex5l, Vwa7, Fras1, Prokr2, B4galnt1, Scamp5, Cop1, Zfyve1, Casr, R3hcc1l, Ntng1,
Cr2, LOC641523, Adgrb3, Shox2, Grin2d, Mideas, Krt14, Drc8, Mtf1, Tnn, Mboat2, Bend7, Stk32c, H2bc4, Clasrp, Ank3, Stc1, Ace, Galnt3, Nectin4, Unc13b, Rsbn1, Sim2, Hm13, Pde4a,
Ttn, Andpro, Rbbp6, Nalf1, Rab17, Rassf9, Zmym3, Ghrh, Scaper, Klc1, Casp9, Rup2l1, Bdkrb2, Rcor2, LOC100910826, Adamtsl5, LOC366225, Crebrf, Akr1d1, Rfx4, Sbp, Ercc4l1, Dync1li1, Cdh20, Dio2,
Slc35d3, Gse1, H2bc8, Amelx, Hapln1, Gtpbp6, Kcnj9, Il17f, Fam184a, Six4, Cdc45, Itsn2, Ska2, Ntsr2, Ca4, Magec2, Sorl1, Hjv, Zfpm2, Itgb6, Ermn, Slc35f4, Tbx4, Rhbdl3, Stxbp5,
Unc5b, Osbpl2, Epha3, Ncapg2, Nin, Bmf, Lpar4, Gad2, Plekhh2, Iqub, Dguok, Ccdc40, Prkch, Arpp21, Camk2a, Tox3, Map3k10, Ripk4, Chsy3, Dapk2, Gba2, Aak1, Tomm40l, Gabra2, Cnnm1,
Fancf, Ly49s7, Kcnc2, Lrfn2, Ralgapa1
